AA-86-YV75_10uM
Homo sapiens, Harmonizome dataset NIBR DRUG-seq U2OS MoA Box Gene Expression Profiles

Dose=10uM, SD-208, TbetaR-I) Inhibitors;Activin Receptor Like Kinase 5 (ALK5 targeting TGFBR1 (Novartis, 10316032)

Link: https://pubchem.ncbi.nlm.nih.gov/compound/10316032
Set type: drug perturbation
Association: gene-drug perturbation associations by differential expression of gene following drug perturbation
Measurement: gene expression by RNA-seq

Increased expression (79):
ID3, ID1, CTSL, CITED2, CCDC85B, KRT4, CST3, COX8A, POLR2L, ABHD14B, MT1E, LAYN, RPL18A, SAA2, NDUFB7, SURF1, CKB, NNMT, CENPX, PHPT1, PIKFYVE, TRIP6, LSM7, ETHE1, AP1S1,
GPS2, CCNI, IFITM3, LY6K, TSPAN4, MDK, AVPI1, SDC4, ATP6V0B, NAA38, TSPO, IGFBP6, C19orf33, PSMB8, METTL26, FES, IFITM2, CARD19, CENPM, RABAC1, COX5B, MRPL41, ZNHIT1, MIEN1, TMSB10,
RPS15, RIPOR2, CAVIN2, DHPS, GPX1, TNNT1, GSTM4, HAGHL, PIM3, ROMO1, CCL26, UPB1, ZNF593, COX6B1, SCAND1, ZNF395, ECI1, EXOSC4, MRPL37, CIAO2B, UBB, ATP5F1B, PAFAH1B3, TMEM156, CBX7,
COTL1, SMAD3, C12orf57, CISD3

Decreased expression (114):
CLPTM1L PMEPA1 TPM1 SERPINE1 TGFBI PDLIM7 TGM2 MFAP2 LOXL4 ADGRG1 AMIGO2 DNAJB2 MYEOV KRT75 SLC12A7 IER3 FRMD6 RNF187 TUBA4A WNT11 PPP1R13L CCN2 MMP2 CLDN4 GADD45B
UPP1 COL1A1 COL16A1 TMSB4X SUN3 HTR1D IGF1R CALB2 FOXS1 GLS2 TCP11L1 ANXA8L1 HPS4 FOXD1 NCF2 KCNH8 LMCD1 FHL2 JPT2 TRPM2 CGB8 TMCC1 ACTG1 SPSB1 SYNPO
ZXDB ANXA2 IRF2BP2 SPTB DYSF ZFP36L1 FERMT2 VMP1 CMTM8 TPST2 ZNF503 PDXK YTHDF1 SLC2A1 C5orf46 MN1 SPARC LOC102724023 VOPP1 LDLRAD4 LRRN1 BMPR2 COL4A2 CALD1 KRT80
SMAD7 WNT6 RAB15 AHNAK2 ABLIM1 ZNF33B IDS CLTC BABAM2 SFT2D1 RAB11FIP4 ARHGAP35 SH3BP5 MORF4L2 TAGLN EPHB2 JPT1 LTBP3 DHCR7 AFG3L2 OSBPL10 MAN1A1 SOX4 KRT17 CGB3
RTN1 PDLIM4 EDN2 MYORG DNAJB1 MYH9 C6orf15 MISP SMIM29 SGMS1 BIRC7 SPATS2L CYTL1 GNA12
